propoxycaine-7155
Homo sapiens, Harmonizome dataset CMAP Signatures of Differentially Expressed Genes for Small Molecules

Set type: small molecule perturbation
Association: gene-small molecule associations by differential expression of gene following small molecule perturbation
Measurement: gene expression by microarray

Increased expression (99):
- JMJD6 (jumonji domain containing 6, arginine demethylase and lysine hydroxylase)
- SLC29A2 (solute carrier family 29 member 2)
- CHD3 (chromodomain helicase DNA binding protein 3)
- FKBPL (FKBP prolyl isomerase like)
- LSM14B (LSM family member 14B)
- LMBR1L (limb development membrane protein 1 like)
- FAM131B (family with sequence similarity 131 member B)
- BSPRY (B-box and SPRY domain containing)
- USP18 (ubiquitin specific peptidase 18)
- RTEL1 (regulator of telomere elongation helicase 1)
- UPF3A (UPF3A regulator of nonsense mediated mRNA decay)
- FAM13A (family with sequence similarity 13 member A)
- ATP9B (ATPase phospholipid transporting 9B)
- AFG2B (AAA ATPase AFG2B)
- PPP2R3B (protein phosphatase 2 regulatory subunit B''beta)
- TAT (tyrosine aminotransferase)
- MYL6 (myosin light chain 6)
- CEP162 (centrosomal protein 162)
- ZMYM2 (zinc finger MYM-type containing 2)
- TBC1D17 (TBC1 domain family member 17)
- CD40 (CD40 molecule)
- SIK3 (SIK family kinase 3)
- ZBTB1 (zinc finger and BTB domain containing 1)
- NF2 (NF2, moesin-ezrin-radixin like (MERLIN) tumor suppressor)
- RRAGB (Ras related GTP binding B)
- SCARB1 (scavenger receptor class B member 1)
- SLC12A4 (solute carrier family 12 member 4)
- ZNF609 (zinc finger protein 609)
- NDE1 (nudE neurodevelopment protein 1)
- ERCC1 (ERCC excision repair 1, endonuclease non-catalytic subunit)
- CSNK1E (casein kinase 1 epsilon)
- ANXA2P1 (annexin A2 pseudogene 1)
- KCNJ8 (potassium inwardly rectifying channel subfamily J member 8)
- RANBP3 (RAN binding protein 3)
- BAZ1B (bromodomain adjacent to zinc finger domain 1B)
- MAP3K9 (mitogen-activated protein kinase kinase kinase 9)
- CYLD (CYLD lysine 63 deubiquitinase)
- TRAPPC13 (trafficking protein particle complex subunit 13)
- ORAI3 (ORAI calcium release-activated calcium modulator 3)
- INPP4A (inositol polyphosphate-4-phosphatase type I A)
- PBX2 (PBX homeobox 2)
- CTTN (cortactin)
- PGAP3 (post-GPI attachment to proteins phospholipase 3)
- TRAPPC14 (trafficking protein particle complex subunit 14)
- TIMM17A (translocase of inner mitochondrial membrane 17A)
- CC2D1A (coiled-coil and C2 domain containing 1A)
- RNFT1 (ring finger protein, transmembrane 1)
- CACNB3 (calcium voltage-gated channel auxiliary subunit beta 3)
- PTN (pleiotrophin)
- CASKIN2 (CASK interacting protein 2)
- TFAP2C (transcription factor AP-2 gamma)
- TTC12 (tetratricopeptide repeat domain 12)
- POM121 (POM121 transmembrane nucleoporin)
- FBXO21 (F-box protein 21)
- MRPS12 (mitochondrial ribosomal protein S12)
- GALNT12 (polypeptide N-acetylgalactosaminyltransferase 12)
- NSD2 (nuclear receptor binding SET domain protein 2)
- MAOA (monoamine oxidase A)
- ANKRD36 (ankyrin repeat domain 36)
- SH3BP2 (SH3 domain binding protein 2)
- BCL11A (BCL11 transcription factor A)
- STAM2 (signal transducing adaptor molecule 2)
- HK2 (hexokinase 2)
- ZNF202 (zinc finger protein 202)
- ZNF839 (zinc finger protein 839)
- PTPN18 (protein tyrosine phosphatase non-receptor type 18)
- FOXO1 (forkhead box O1)
- HOXB9 (homeobox B9)
- NSMF (NMDA receptor synaptonuclear signaling and neuronal migration factor)
- NOTCH3 (notch receptor 3)
- SIAH1 (siah E3 ubiquitin protein ligase 1)
- LOXL2 (lysyl oxidase like 2)
- BTN2A2 (butyrophilin subfamily 2 member A2)
- ARMC8 (armadillo repeat containing 8)
- EHD3 (EH domain containing 3)
- EPHB2 (EPH receptor B2)
- PAPOLA (poly(A) polymerase alpha)
- WNT7A (Wnt family member 7A)
- ZNF43 (zinc finger protein 43)
- EPHA4 (EPH receptor A4)
- PML (PML nuclear body scaffold)
- ELK4 (ETS transcription factor ELK4)
- IKBKB (inhibitor of nuclear factor kappa B kinase subunit beta)
- NPR3 (natriuretic peptide receptor 3)
- RIGI (RNA sensor RIG-I)
- TMEM212 (transmembrane protein 212)
- CDKN1C (cyclin dependent kinase inhibitor 1C)
- NR4A2 (nuclear receptor subfamily 4 group A member 2)
- ZNF277 (zinc finger protein 277)
- KRT34 (keratin 34)
- SLC24A1 (solute carrier family 24 member 1)
- RPL23AP32 (ribosomal protein L23a pseudogene 32)
- PRMT2IP (PRMT2 interacting protein)
- VAMP2 (vesicle associated membrane protein 2)
- HDHD3 (haloacid dehalogenase like hydrolase domain containing 3)
- PDE12 (phosphodiesterase 12)
- ZNF76 (zinc finger protein 76)
- MINK1 (misshapen like kinase 1)
- USP48 (ubiquitin specific peptidase 48)

Decreased expression (98):
- AKR1B1 (aldo-keto reductase family 1 member B)
- ANKFY1 (ankyrin repeat and FYVE domain containing 1)
- ANKRA2 (ankyrin repeat family A member 2)
- ANXA10 (annexin A10)
- ARHGAP32 (Rho GTPase activating protein 32)
- ARMC7 (armadillo repeat containing 7)
- ASB7 (ankyrin repeat and SOCS box containing 7)
- ATXN2 (ataxin 2)
- BICRA (BRD4 interacting chromatin remodeling complex associated protein)
- C1orf159 (chromosome 1 open reading frame 159)
- C9orf40 (chromosome 9 open reading frame 40)
- CBX8 (chromobox 8)
- CDK6 (cyclin dependent kinase 6)
- COLGALT2 (collagen beta(1-O)galactosyltransferase 2)
- CSPP1 (centrosome and spindle pole associated protein 1)
- DCLRE1A (DNA cross-link repair 1A)
- DGCR11 (DiGeorge syndrome critical region gene 11)
- DLL3 (delta like canonical Notch ligand 3)
- DOCK1 (dedicator of cytokinesis 1)
- EYA4 (EYA transcriptional coactivator and phosphatase 4)
- F3 (coagulation factor III, tissue factor)
- FGD1 (FYVE, RhoGEF and PH domain containing 1)
- FIG4 (FIG4 phosphoinositide 5-phosphatase)
- GID4 (GID complex subunit 4 homolog)
- GPR3 (G protein-coupled receptor 3)
- H1-3 (H1.3 linker histone, cluster member)
- H2AC13 (H2A clustered histone 13)
- HROB (homologous recombination factor with OB-fold)
- HSPB8 (heat shock protein family B (small) member 8)
- HYMAI (hydatidiform mole associated and imprinted)
- IFI44L (interferon induced protein 44 like)
- IFI6 (interferon alpha inducible protein 6)
- IL13RA2 (interleukin 13 receptor subunit alpha 2)
- IL17RA (interleukin 17 receptor A)
- IL33 (interleukin 33)
- INCENP (inner centromere protein)
- INF2 (inverted formin 2)
- IPO8 (importin 8)
- IRAK4 (interleukin 1 receptor associated kinase 4)
- ISL1 (ISL LIM homeobox 1)
- ITPKB (inositol-trisphosphate 3-kinase B)
- KIAA0232 (KIAA0232)
- KIF22 (kinesin family member 22)
- KIF3A (kinesin family member 3A)
- KLK6 (kallikrein related peptidase 6)
- KRT8P12 (keratin 8 pseudogene 12)
- LIG4 (DNA ligase 4)
- LRRC37A3 (leucine rich repeat containing 37 member A3)
- MCTP1 (multiple C2 and transmembrane domain containing 1)
- METTL25B (methyltransferase like 25B)
- NID2 (nidogen 2)
- NME5 (NME/NM23 family member 5)
- NPY1R (neuropeptide Y receptor Y1)
- NXPH4 (neurexophilin 4)
- ODF2 (outer dense fiber of sperm tails 2)
- OPA3 (outer mitochondrial membrane lipid metabolism regulator OPA3)
- PACSIN3 (protein kinase C and casein kinase substrate in neurons 3)
- PALMD (palmdelphin)
- PIP5K1C (phosphatidylinositol-4-phosphate 5-kinase type 1 gamma)
- PLCD1 (phospholipase C delta 1)
- PLEKHM2 (pleckstrin homology and RUN domain containing M2)
- POLL (DNA polymerase lambda)
- PRR7 (proline rich 7, synaptic)
- PTK7 (protein tyrosine kinase 7 (inactive))
- RAB4B (RAB4B, member RAS oncogene family)
- RABGGTA (Rab geranylgeranyltransferase subunit alpha)
- RNF146 (ring finger protein 146)
- RNF19A (ring finger protein 19A, RBR E3 ubiquitin protein ligase)
- SENP7 (SUMO specific peptidase 7)
- SETD1B (SET domain containing 1B, histone lysine methyltransferase)
- SETD6 (SET domain containing 6, protein lysine methyltransferase)
- SIPA1 (signal-induced proliferation-associated 1)
- SIX1 (SIX homeobox 1)
- SLC9A7 (solute carrier family 9 member A7)
- SNHG3 (small nucleolar RNA host gene 3)
- SNIP1 (Smad nuclear interacting protein 1)
- SOX12 (SRY-box transcription factor 12)
- ST6GALNAC2 (ST6 N-acetylgalactosaminide alpha-2,6-sialyltransferase 2)
- STIMATE (STIM activating enhancer)
- STK16 (serine/threonine kinase 16)
- SUGCT (succinyl-CoA:glutarate-CoA transferase)
- TGS1 (trimethylguanosine synthase 1)
- THBS3 (thrombospondin 3)
- TMBIM1 (transmembrane BAX inhibitor motif containing 1)
- TMEM132A (transmembrane protein 132A)
- TNNI3 (troponin I3, cardiac type)
- TNS2 (tensin 2)
- TOR4A (torsin family 4 member A)
- TRAIP (TRAF interacting protein)
- TRIM45 (tripartite motif containing 45)
- TSC1 (TSC complex subunit 1)
- TUBA3C (tubulin alpha 3c)
- WDR76 (WD repeat domain 76)
- YJU2B (YJU2 splicing factor homolog B)
- ZFP69B (ZFP69 zinc finger protein B)
- ZNF34 (zinc finger protein 34)
- ZNF551 (zinc finger protein 551)
- ZNF84 (zinc finger protein 84)
